Voriconazole_NCI-H1573
Homo sapiens, Harmonizome dataset Tahoe Therapeutics Tahoe 100M Perturbation Atlas

Voriconazole perturbation in NCI-H1573 cell line (Tahoe Therapeutics)

Set type: drug perturbation
Association: gene-drug perturbation associations by differential expression of gene following drug perturbation
Measurement: gene expression by RNA-seq

Increased expression (100):
EGFR, ERO1A, GAPDH, MCL1, GPRC5A, FTH1, EGR1, PHLDA1, LMO7, PDLIM5, SEMA3C, HERC4, GSK3B, CAV2, MSN, CST3, CEACAM5, AKAP13, PTPN12, NFKBIA, PTPRM, PHLDB2, ERRFI1, CPE, AREG,
IGFBP3, POTEF, VMP1, ACTG1, SCEL, THSD4, ANXA5, P4HA1, MYO1D, TANC2, HIVEP2, TPM4, FTL, PTEN, AKAP12, LAMC2, TMSB10, SLCO4A1, PKM, PCBP2, PACS1, SMG1, ITGB1, KMT2E, BIRC3,
ACTR3, SLK, ELF3, EEF2, PTK2, TMOD3, OXSR1, ARHGEF12, RAPGEF2, CCNL1, UBA6, PIBF1, MARK3, SOD2, HNRNPDL, ADAM17, ACSL3, SRRM2, ATP11A, DIAPH1, HDAC9, VEGFA, DIP2B, BAIAP2L1, CDK2AP2,
MYO1E, HSP90AA1, IGF2BP2, ENO2, MAP3K20, HMGA1, BRD4, BMP6, CAV1, TNFAIP8, SRP54, WAC, CEMIP, MYO5B, ADAM9, DOCK5, HMGCS1, FBXL5, NUP58, HLA-A, MACF1, GOLGA4, BCL9L, ITSN2, AP1G1

Decreased expression (100):
HSP90B1, NAMPT, HSPA5, H1-0, PTGS2, TPT1, STAT1, FAM13A, AKR1C1, CANX, SEMA4B, SLC5A3, OGA, ATP1B1, AHNAK, RPS24, GM2A, DNAJC3, AGO2, LGALS12, CES1, ZC3H11A, LAMB3, EGLN3, PTMA,
DDX17, MORF4L2, KDM3A, RBPJ, MT2A, RAD21, TBC1D22A, RPS3, TRIM56, MARF1, UBE2O, PDIA3, IER3, ANKRD12, HDLBP, BRWD1, ARHGAP5, CSTB, ARF1, BRWD3, KANSL1, HNRNPA2B1, ABLIM1, PARP14, RPL26,
LANCL2, DDX5, ARL6IP1, MXI1, SENP5, RPL4, VOPP1, BZW1, HBP1, TNFRSF10B, EMP1, ZNF292, SP100, PDIA4, ARFGEF2, MT1X, MYOF, ZMYND8, TPTEP2-CSNK1E, TMEM45B, SEC24D, KIAA1217, PNISR, FRY, NDE1,
ARHGAP32, PJA2, CYTH1, HYOU1, SLC6A6, SHTN1, RPL34, UBR5, ZBTB1, LOC112694756, NFE2L2, PRELID2, RNF169, PPP3R1, GCLC, METTL15, SCLT1, SPTSSA, RPL23, COXFA4L3, TMTC2, ZFAND6, MAP3K2, SLC38A1, HIBCH
